# Crizotinib (hydrochloride)_SHP-77

Organism: Homo sapiens
Source: Harmonizome dataset Tahoe Therapeutics Tahoe 100M Perturbation Atlas
Set type: drug perturbation
Association: gene-drug perturbation associations by differential expression of gene following drug perturbation
Measurement: gene expression by RNA-seq

Crizotinib (hydrochloride) perturbation in SHP-77 cell line (Tahoe Therapeutics)

Increased expression (100):
PDE10A HNRNPA1 VGF MYH9 SMOC1 HNRNPA2B1 SNAP25 CHGB PABPC1 NR3C1 FAT1 RPL4 NUMA1 IRS2 RPL7 PPP1R15A MATR3 EEF2 ARGLU1 HSP90AB1 SPTAN1 SET YY1AP1 INCENP TENT5A
SPAG5 RPL13A EEF1G SPTBN1 KDM5C DIP2C HUWE1 BHLHE40 HNRNPD SFPQ OS9 CPE KIF1A NOC2L SYT13 HNRNPR ZEB1 FNDC3A FLNA DNAJC5 SUPT5H HNRNPH1 SIK3 DNAJC1 KDM3A
RPS4X IQGAP3 RPS3 RAD21 SNRNP200 APLP2 HNRNPU ACTN4 AHR HSPA8 DYRK1A PPP2R1B HSPA5 PRPF6 KIF22 CPLX2 SYNCRIP DDX3X PNN TPM3 SSBP2 HMGB2 POU2F1 RPL3 LCORL
RAD23B DIAPH1 HYOU1 GANAB DYNC1H1 CORO1C PER1 DNMT1 CDC20 SIK2 CCNY EIF3B PRRC2B PHF3 ATP5F1A HDAC5 PPP6R3 EIF4A1 LMNB1 CEP250 ACIN1 GNL1 RBM19 MSN CCAR2

Decreased expression (100):
- NALF1 (NALCN channel auxiliary factor 1)
- GPC6 (glypican 6)
- NRG1 (neuregulin 1)
- RIMS2 (regulating synaptic membrane exocytosis 2)
- NDRG1 (N-myc downstream regulated 1)
- STC1 (stanniocalcin 1)
- ADARB2 (adenosine deaminase RNA specific B2 (inactive))
- KCNB2 (potassium voltage-gated channel subfamily B member 2)
- NKAIN2 (sodium/potassium transporting ATPase interacting 2)
- TSHZ2 (teashirt zinc finger homeobox 2)
- CALCA (calcitonin related polypeptide alpha)
- TENM1 (teneurin transmembrane protein 1)
- GPC5 (glypican 5)
- NCKAP5 (NCK associated protein 5)
- SYT1 (synaptotagmin 1)
- SMYD3 (SET and MYND domain containing 3)
- GRIK1 (glutamate ionotropic receptor kainate type subunit 1)
- EGR1 (early growth response 1)
- IGFBP5 (insulin like growth factor binding protein 5)
- KCND2 (potassium voltage-gated channel subfamily D member 2)
- ENO1 (enolase 1)
- SNTG1 (syntrophin gamma 1)
- ZBTB20 (zinc finger and BTB domain containing 20)
- PDE4B (phosphodiesterase 4B)
- SGIP1 (SH3GL interacting endocytic adaptor 1)
- DGKB (diacylglycerol kinase beta)
- ADGRL2 (adhesion G protein-coupled receptor L2)
- CACNA1D (calcium voltage-gated channel subunit alpha1 D)
- ACTG1 (actin gamma 1)
- KIF26B (kinesin family member 26B)
- MDGA2 (MAM domain containing glycosylphosphatidylinositol anchor 2)
- ESRRG (estrogen related receptor gamma)
- STAT1 (signal transducer and activator of transcription 1)
- PLCB1 (phospholipase C beta 1)
- PEX5L (peroxisomal biogenesis factor 5 like)
- ARB2A (ARB2 cotranscriptional regulator A)
- DTNA (dystrobrevin alpha)
- ROBO1 (roundabout guidance receptor 1)
- GMDS (GDP-mannose 4,6-dehydratase)
- EFNA5 (ephrin A5)
- CAMK1D (calcium/calmodulin dependent protein kinase ID)
- PTCHD4 (patched domain containing 4)
- RORA (RAR related orphan receptor A)
- EIF4G3 (eukaryotic translation initiation factor 4 gamma 3)
- STXBP5 (syntaxin binding protein 5)
- UGGT2 (UDP-glucose glycoprotein glucosyltransferase 2)
- STXBP5L (syntaxin binding protein 5L)
- NBEA (neurobeachin)
- FGF14 (fibroblast growth factor 14)
- GAPDH (glyceraldehyde-3-phosphate dehydrogenase)
- PCSK1 (proprotein convertase subtilisin/kexin type 1)
- SLC7A2 (solute carrier family 7 member 2)
- NIPBL (NIPBL cohesin loading factor)
- MYCBP2 (MYC binding protein 2)
- PSD3 (pleckstrin and Sec7 domain containing 3)
- EPHA6 (EPH receptor A6)
- RNF213 (ring finger protein 213)
- GBE1 (1,4-alpha-glucan branching enzyme 1)
- PARP14 (poly(ADP-ribose) polymerase family member 14)
- LINGO2 (leucine rich repeat and Ig domain containing 2)
- ERRFI1 (ERBB receptor feedback inhibitor 1)
- CACNA2D1 (calcium voltage-gated channel auxiliary subunit alpha2delta 1)
- PITPNC1 (phosphatidylinositol transfer protein cytoplasmic 1)
- CNTNAP2 (contactin associated protein 2)
- IGFBP2 (insulin like growth factor binding protein 2)
- FAM13A (family with sequence similarity 13 member A)
- RAD51B (RAD51 paralog B)
- POTEF (POTE ankyrin domain family member F)
- KCTD8 (potassium channel tetramerization domain containing 8)
- KIAA0825 (KIAA0825)
- RIGI (RNA sensor RIG-I)
- LSAMP (limbic system associated membrane protein)
- SCFD2 (sec1 family domain containing 2)
- NF1 (neurofibromin 1)
- EXOC4 (exocyst complex component 4)
- RALGAPA2 (Ral GTPase activating protein catalytic subunit alpha 2)
- NAV2 (neuron navigator 2)
- NELL1 (neural EGFL like 1)
- ZBTB7C (zinc finger and BTB domain containing 7C)
- PCDH9 (protocadherin 9)
- CHGA (chromogranin A)
- NOVA1 (NOVA alternative splicing regulator 1)
- HSP90AA1 (heat shock protein 90 alpha family class A member 1)
- ZNF804A (zinc finger protein 804A)
- IFI6 (interferon alpha inducible protein 6)
- ISG15 (ISG15 ubiquitin like modifier)
- RERE (arginine-glutamic acid dipeptide repeats)
- SCG2 (secretogranin II)
- SDK1 (sidekick cell adhesion molecule 1)
- NRXN1 (neurexin 1)
- WDR45B (WD repeat domain 45B)
- FTL (ferritin light chain)
- GPHN (gephyrin)
- KCNH7 (potassium voltage-gated channel subfamily H member 7)
- FBXL17 (F-box and leucine rich repeat protein 17)
- REV3L (REV3 like, DNA directed polymerase zeta catalytic subunit)
- VPS13B (vacuolar protein sorting 13 homolog B)
- ASCC3 (activating signal cointegrator 1 complex subunit 3)
- TXNRD1 (thioredoxin reductase 1)
- SIPA1L3 (signal induced proliferation associated 1 like 3)
